Gene set: LJP007 MCF7 24H-PD-0325901-0.37
Species: Homo sapiens
Database: Enrichr library LINCS L1000 Chem Pert
Set type: genes differentially expressed after treatment with a drug or compound
Resource: https://clue.io/

Up-regulated or higher (53):
- PROM1 (prominin 1)
- DNAJB2 (DnaJ heat shock protein family (Hsp40) member B2)
- SYT17 (synaptotagmin 17)
- IRAG2 (inositol 1,4,5-triphosphate receptor associated 2)
- GULP1 (GULP PTB domain containing engulfment adaptor 1)
- GPER1 (G protein-coupled estrogen receptor 1)
- H2BC12L (H2B clustered histone 12 like)
- SLC5A3 (solute carrier family 5 member 3)
- AMDHD2 (amidohydrolase domain containing 2)
- TCIM (transcriptional and immune response regulator)
- POSTN (periostin)
- CCNA1 (cyclin A1)
- HLA-DQA1 (major histocompatibility complex, class II, DQ alpha 1)
- SCD (stearoyl-CoA desaturase)
- MMP7 (matrix metallopeptidase 7)
- MGP (matrix Gla protein)
- LTF (lactotransferrin)
- TSPYL5 (TSPY like 5)
- CEACAM1 (CEA cell adhesion molecule 1)
- SULF1 (sulfatase 1)
- ACTG2 (actin gamma 2, smooth muscle)
- AMIGO2 (adhesion molecule with Ig like domain 2)
- AOC1 (amine oxidase copper containing 1)
- H1-2 (H1.2 linker histone, cluster member)
- HOXA5 (homeobox A5)
- HDAC9 (histone deacetylase 9)
- CAPN1 (calpain 1)
- SERPINF1 (serpin family F member 1)
- PRKAR1A (protein kinase cAMP-dependent type I regulatory subunit alpha)
- TMC5 (transmembrane channel like 5)
- RABGAP1L (RAB GTPase activating protein 1 like)
- RPL39L (ribosomal protein L39 like)
- ZMYM2 (zinc finger MYM-type containing 2)
- GHR (growth hormone receptor)
- H2BC12 (H2B clustered histone 12)
- ELF5 (E74 like ETS transcription factor 5)
- CLEC2B (C-type lectin domain family 2 member B)
- APOD (apolipoprotein D)
- ERBB2 (erb-b2 receptor tyrosine kinase 2)
- LPCAT1 (lysophosphatidylcholine acyltransferase 1)
- NCOR2 (nuclear receptor corepressor 2)
- BTG1 (BTG anti-proliferation factor 1)
- EFR3A (EFR3 homolog A)
- FNBP1 (formin binding protein 1)
- PCP4 (Purkinje cell protein 4)
- CHPT1 (choline phosphotransferase 1)
- H2BC5 (H2B clustered histone 5)
- CEACAM6 (CEA cell adhesion molecule 6)
- HEBP1 (heme binding protein 1)
- CNN1 (calponin 1)
- HSPB8 (heat shock protein family B (small) member 8)
- TENT4A (terminal nucleotidyltransferase 4A)
- TRIM2 (tripartite motif containing 2)

Down-regulated or lower (53):
HTRA1 ANPEP SPARC COL6A1 SLC39A14 CHIC2 PBK UAP1 PLAUR LPAR1 IL7R ALDOA ITM2A HNRNPL DHRS2 GOLM1 PPBP TNFAIP6 ITGB5 MT1F AMFR LAMB1 CYBA NOL3 PRSS23
SPINK1 MT1HL1 TMEM45A CHI3L1 DDX17 PDGFC HAL TM4SF1 ALB LRRC15 MT1X NTRK2 SH3BGRL3 TNS3 IL1R2 AZGP1 MMD DUSP4 BMP2 SMAD3 FGFR2 MT1M TOMM34 SCG5 MT1E
PPIF MSX1 F2RL1
